Organism: Rattus norvegicus
Source: Enrichr library DrugMatrix
Set type: genes differentially expressed in rat or human cells and tissues after a compound
Resource: https://ntp.niehs.nih.gov/drugmatrix/

Up-regulated or higher (303):
Abcd3, Abhd17c, Abt1, Acaa1b, Acaa2, Acadl, Acadm, Acadvl, Acat1, Acox1, Acsl1, Acsl3, Adh1c, Adtrp, Afg3l2, Ahcy, Alb, Anapc5, Ap2m1, Apoc1, Apoe, Arg2, Armc10, Aspg, Atp1b1,
Atp5mc3, Atp5pb, Atp6ap2, Atp6v1f, Atp6v1h, Bdh2, Bkgd, Btf3, Bzw1, C17h6orf62-ps1, C1qb, C1qbp, Ca2, Ca3, Calb1, Cbr4, Ccdc47, Cd63, Cdo1, Cebpd, Churc1, Cisd1, Clu, Cmbl, Cnn3,
Cox7a2l, Cp, Cpt1a, Cpt2, Crat, Creld2, Crot, Cryab, Cth, Ctsd, Ctsf, Ctsh, Ctsl, Cubn, D2hgdh, Dcn, Ddi2, Decr1, Depp1, Dis3l, Dstn, Echdc1, Eci3, Eef2, Ehhadh,
Eif2s2, Eif3g, Emc3, Epcam, Ephx1, Ephx2, Eps8, Etf1, Ethe1, Etnk1, Exosc4, Exosc5, Fabp1, Fabp4, Fasn, Fbl, Fcgrt, Fh, Fhl1, Fhl2, Fkbp5, Ftcd, Fxyd2, G3bp2, Gadd45gip1,
Gal, Gamt, Gars1, Gda, Gdi2, Glyatl2, Gpx2, Grpel1, Gstm1, Gstp1, Gstt1, Gstt3, Hacl1, Hadhb, Hdac6, Hddc3, Herpud1, Hibadh, Hipk1, Hmgn1, Hnrnpk, Hp, Hpgd, Hprt1, Hrk,
Hspa5, Hspa8, Iah1, Immt, Imp4, Inmt, Itih3, Itprid2, Kansl2, Kdelr1, Kif15, Klf15, Klf9, Lamtor2, Ldha, Ldhal1, Lias, Lmbrd1, LOC120101643, Lrpprc, Ltn1, Lypla2, Macrod1, Maf1, Manf,
Mccc1, Mcrip2, Mgll, Mpnd, Mrfap1, Mrpl16, Mrps12, Mrps30, Mrps9, Mtarc1, Mtarc2, Mtch2, Mtmr11, Mtmr6, Myh9, Ndufb8, Ndufs7, Nedd4l, Nipsnap1, Nit1, Nme3, Npc2, Npm1, Nudt4, Nudt7,
Nupr1, Pbld1, Pccb, Pck1, Pdk4, Per1, Perp, Pex11a, Pex5, Pfdn5, Picalm, Plbd2, Plekhb2, Pmvk, Pnpla2, Pnrc2, Pold4, Pole4, Ppcs, Ppp1r1a, Ppp1r1b, Ppp2r1b, Prdx1, Prodh1, Psat1,
Psma1, Psma4, Psma6, Psmc1, Psmc5, Psmd3, Psme1, Ptcd3, Pttg1ip, Pxmp2, Pxmp4, Pyroxd2, Rab5if, Rack1, Rap1gap, Rbpms, Rere, Retsat, Rexo2, RGD1564906, RGD1565157, Rheb, Rmdn3, Rnf128, Rpl10,
Rpl12, Rpl21, Rpl23, Rpl39, Rps10, Rps15, Rps19, Rps20, Rps3a, Rps5, Rps6, Rps8, Rraga, RT1-Da, Sar1b, Sc5d, Sccpdh, Sdf2l1, Serbp1, Serp1, Sh3tc2, Sirt7, Slc22a1, Slc22a12, Slc22a18,
Slc22a5, Slc22a7, Slc25a20, Slc25a25, Slc25a30, Slc25a33, Slc27a2, Slc31a2, Slc6a13, Slc6a18, Snx2, Snx5, Sod1, Spp1, Srsf5, Ssrp1, St3gal6, Stmp1, Stn1, Stradb, Stt3b, Sub1, Suclg1, Sult1a1, Sult1c2a,
Taldo1, Thnsl2, Timm13, Timm23, Tmbim6, Tmem147, Tmem176a, Tmem205, Tmem252, Tmem82, Tprg1l, Tpt1, Trap1, Trappc6a, Trmt2a, Txnip, Ube2b, Ube2z, Upb1, Uqcrc2, Vdac3, Vegfa, Vmp1, Vnn1, Wbp2,
Wdr45, Ypel3, Zwint

Down-regulated or lower (297):
Aadat, Abca2, Abhd14b, Acsm2, Actl6a, Acy1, Acyp1, Adi1, Adora3, Afg1l, Ak2, Akr1a1, Alas2, Amfr, Anpep, Apcs, Apoo, Arf4, Arl15, Atp5f1a, Atp5f1c, Atp5f1d, Atp5mc1, Atp5mf, Atp5po,
Atp6v0b, Atp6v0e2, Atp6v1c1, Atrnl1, Banf1, Bckdhb, Bola3, Bri3, Bsg, C13h1orf115, Calm2, Calm3, Calml4, Camk2n1, Ccdc126, Ccl2, Cd74, Cdhr5, Cdipt, Ces1c, Ces1e, Cfl1, Chchd3, Clta, Cltrn,
Col4a5, Col6a3, Comt, Coprs, Cops4, Cops9, Copz1, Cotl1, Cox14, Cox5a, Cox7b, Cpq, Crem, Crtap, Cryz, Cstb, Cx3cl1, Cxcl16, Cxhxorf38, Cxxc5, Cycs, Dcxr, Ddc, Defb1, Dgkg,
Dio1, Dnajc15, Dph3, Dpp7, Dram2, Dusp3, Dusp7, Eef1b2, Egf, Ehd1, Elovl1, Emc10, Enpep, Espn, Ezr, Fahd2a, Fbln5, Fbp1, Fibp, Flna, Fmc1, Fn3k, Fth1, Fuom, G0s2,
G6pc1, Gabarap, Galnt11, Gatad1, Gatm, Gc, Gclc, Ggh, Glb1, Gldc, Glmp, Glod5, Glul, Gnb1, Gpx3, Grhpr, Gsta3, Gucy1b2, Guk1, H1f0, Hand1, Hao2, HIST1H4B, Hmga2, Hmgb1,
Hsbp1, Hsd11b2, Hspe1, Htra1, Ibsp, Id2, Id3, Igfbp3, Igfbp5, Igsf11, Inhbe, Irak2, Irf2bpl, Itm2c, Jun, Kank1, Kcna2, Kgd4, Khk, Kifc1, Pnp, Kmt2b, Krt7, Lactb2, Lamp1,
Ldhb, Ldhd, LOC100125365, LOC103690178, LOC302085, LOC690109, Lrpap1, Luc7l2, Lyz2, Maf, Mag, Manba, Map2k5, Map4k2, Marcks, Med21, Mgat4b, Mmp14, Mpc1, Mpp1, Mpst, Mrpl53, Mrps23, Msrb1, Nat8f3,
Ncbp1, Ndufa10l1, Ndufa5, Ndufb10, Ndufb11, Ndufb5, Ndufb7, Ndufv2, Nid2, Ninj1, Nlgn2, Nme2, Nptxr, Nrep, Odc1, Osgin1, Pabir1, Palm2akap2, Papss1, Park7, Pcolce, Pdcd6ip, Pdia3, Pecr, Pfdn1,
Pgk1, Phpt1, Plec, Pllp, Plpp3, Pofut2, Popdc2, Prc1, Prdx2, Prelid1, Proc, Prp2, Prph, Prxl2b, Psmb4, Psmd4, Psph, PTHR1, Pts, Rab11a, Ran, Rarres2, Rbis, Rbp1, RGD1565889,
Rhoc, Rida, Rnasek, Rpl6, Rps17, S100a1, Scnm1, Scoc, Sdcbp, Sdhb, Selenof, Selenop, Sephs2, Sert1, Sesn1, Shmt2, Slc16a1, Slc22a2, Slc29a3, Slc37a4, Slc3a1, Slc6a8, Slc7a12, Slc7a7, Slc9a3,
Smad5, Smim7, Smpd1, Snrpel1, Snw1, Sostdc1, Sparc, Spats2, Spp2, Sptbn1, Src, Ssr2, Stmn1, Tacr1, Tagln, Tbca, Tgm2, Tgoln2, Thada, Tmed10, Tmed4, Tmem14c, Tmem256, Tmem50a, Tmem51,
Tmlhe, Tnfrsf9, Tpm2, Tpp1, Trim35, Trpm7, Tst, Tubb4b, Tubb5, Txn1, Uap1l1, Umod, Uqcc2, Uqcrh, Vamp5, Vdac2, Washc3, Wls, Ybx3, Ywhah, Zfp36l1, Zfp787

Gene set: Bezafibrate-617 mg/kg in Corn Oil-Rat-Kidney-3d
